Set: Classical Priming Pathway Genes Up-Regulated In Old Vs Young Microglia PMID24162652
Species: Homo sapiens
Database: Enrichr library HDSigDB Human 2021
Study: PMID:24162652
Set type: gene signatures collected for Huntington's disease research
Resource: https://www.hdinhd.org/

Genes (9):
- BIRC3 (baculoviral IAP repeat containing 3)
- CXCL10 (C-X-C motif chemokine ligand 10)
- CXCL9 (C-X-C motif chemokine ligand 9)
- IL1B (interleukin 1 beta)
- NAIP (NLR family apoptosis inhibitory protein)
- NAMPT (nicotinamide phosphoribosyltransferase)
- PTGS2 (prostaglandin-endoperoxide synthase 2)
- RIPK2 (receptor interacting serine/threonine kinase 2)
- TNF (tumor necrosis factor)
